Gene list: CPC020 A375 6H-BRD-A49848186-10.0
Species: Homo sapiens
Database: Enrichr library LINCS L1000 Chem Pert
Set type: genes differentially expressed after treatment with a drug or compound
Resource: https://clue.io/

Up-regulated or higher (27):
- KIF18B (kinesin family member 18B)
- ECEL1 (endothelin converting enzyme like 1)
- NRIP3 (nuclear receptor interacting protein 3)
- CDK10 (cyclin dependent kinase 10)
- PTPRF (protein tyrosine phosphatase receptor type F)
- IL1R1 (interleukin 1 receptor type 1)
- NTRK2 (neurotrophic receptor tyrosine kinase 2)
- NRG1 (neuregulin 1)
- MELK (maternal embryonic leucine zipper kinase)
- ZNF586 (zinc finger protein 586)
- GJB3 (gap junction protein beta 3)
- GTF2E2 (general transcription factor IIE subunit 2)
- GNG5 (G protein subunit gamma 5)
- CD44 (CD44 molecule (IN blood group))
- KIF17 (kinesin family member 17)
- ODR4 (odr-4 GPCR localization factor homolog)
- UTP14A (UTP14A small subunit processome component)
- P4HA2 (prolyl 4-hydroxylase subunit alpha 2)
- ARL6IP1 (ARL6 interacting reticulophagy regulator 1)
- BSPRY (B-box and SPRY domain containing)
- NR4A3 (nuclear receptor subfamily 4 group A member 3)
- DLEC1 (DLEC1 cilia and flagella associated protein)
- HSPH1 (heat shock protein family H (Hsp110) member 1)
- EPOR (erythropoietin receptor)
- IGHM (immunoglobulin heavy constant mu)
- FZD1 (frizzled class receptor 1)
- ADCK2 (aarF domain containing kinase 2)

Down-regulated or lower (15):
EIF4B CDHR1 ATP11B CPS1-IT1 ALMS1 TFDP1 CPNE3 BLVRA TGFBR2 APEH PLXND1 STX1A DNTTIP2 HYOU1 CDV3
